Organism: Homo sapiens
Source: Harmonizome dataset Tahoe Therapeutics Tahoe 100M Perturbation Atlas
Set type: drug perturbation
Association: gene-drug perturbation associations by differential expression of gene following drug perturbation
Measurement: gene expression by RNA-seq

Increased expression (100):
FMN1, LSAMP, NRG1, VCL, NALF1, PTPRD, MEIS2, PRKCA, RBMS3, LINGO2, EXT1, TLE4, GULP1, VMP1, ANTXR1, ZSWIM6, FNDC3B, MSI2, RAD51B, LIMCH1, ST6GALNAC3, FRMD4A, SOS1, UNC5C, CPED1,
DDX1, PSD3, PBX1, SYT1, ITPRID2, PLAT, AHR, PDZRN3, MBD5, HELZ, BCAS3, ZBTB20, ROBO2, TMTC2, THSD4, SMYD3, TPST1, KLHL13, SLITRK6, ADARB1, NCAM2, UBR5, LGR5, EXOC4, CADM2,
LRFN5, TCF12, COL4A2, MMP16, MBNL2, NREP, GLCCI1, LPP, STAT1, AUTS2, PTPRM, DST, KCNIP4, PACS1, PDE3A, PLCB1, ADGRB3, MMAB, LRBA, GREM2, MAPK10, FERMT2, TRPS1, PRKAR1A, FNDC3A,
SEPTIN9, FAM13B, UTY, COL4A5, PALM2AKAP2, AKT3, TENM4, TCF7L2, TAS2R14, MBTD1, PUM2, ADAMTS1, PHLDA1, BAZ2B, PTPRG, DPH6, MYH9, RAB30, PTPRK, FTO, PEAK1, CHD9, IGFBP5, SCN9A, ATRNL1

Decreased expression (100):
RPS6, ACTG1, PTMA, VIM, GAPDH, IGF2, TPT1, RPL35A, RPS8, RPS24, RPL34, RPL11, TMSB10, RPLP1, RPL38, RPS25, RPL19, RPLP0, NDRG1, IER3, RPL23, RPL12, S100A6, RPS19, RPS16,
B2M, EIF1, RPL26, FTL, HSP90AA1, RPL28, RPS12, RPS27, RPS29, RPS27A, RPL36A, RPL32, RPS14, HSPA5, ENO1, RPL7A, RPL9, TM4SF1, RPS3, S100A10, RPL31, RPS13, MT2A, RPS23, AKAP12,
NAP1L1, PDE4D, RPL30, RACK1, LOC102724023, RPL37A, RPL13A, RPS21, RPS11, FTH1, ACBD3, RPS10, RPLP2, RTN4, NME2, ANXA2, GDF15, GCC2, HMGA1, SERPINE1, RPS5, RPS17, RPS15, ERC2, NUCKS1,
TOMM20, PHIP, HMGB1, WSB1, KIAA1217, RPL37, HLA-B, MTDH, RPL36, CEMIP, RPS20, EFNA5, DDIT4, NPM1, EIF5B, KPNB1, NACA, VDAC1, GNAS, LMNA, ZNFX1, POTEF, SRP72, STC1, SLC25A5

Gene list: Sivelestat (sodium tetrahydrate)_CHP-212
Sivelestat (sodium tetrahydrate) perturbation in CHP-212 cell line (Tahoe Therapeutics)
